Gene set: CPC018 HEPG2 6H-menadione-10.0
Species: Homo sapiens
Database: Enrichr library LINCS L1000 Chem Pert
Set type: genes differentially expressed after treatment with a drug or compound
Resource: https://clue.io/

Up-regulated or higher (42):
- AAK1 (AP2 associated kinase 1)
- AIMP1 (aminoacyl tRNA synthetase complex interacting multifunctional protein 1)
- ANKRD36BP2 (ankyrin repeat domain 36B pseudogene 2)
- APOE (apolipoprotein E)
- ARL6IP1 (ARL6 interacting reticulophagy regulator 1)
- ATAD2 (ATPase family AAA domain containing 2)
- AURKA (aurora kinase A)
- C11orf71 (chromosome 11 open reading frame 71)
- CCDC59 (coiled-coil domain containing 59)
- CD44 (CD44 molecule (IN blood group))
- CEP104 (centrosomal protein 104)
- CHD8 (chromodomain helicase DNA binding protein 8)
- DICER1 (dicer 1, ribonuclease III)
- DNTTIP2 (deoxynucleotidyltransferase terminal interacting protein 2)
- DYNC1LI1 (dynein cytoplasmic 1 light intermediate chain 1)
- EEF1D (eukaryotic translation elongation factor 1 delta)
- EIF4B (eukaryotic translation initiation factor 4B)
- GLO1 (glyoxalase I)
- GYG2 (glycogenin 2)
- HSP90B1 (heat shock protein 90 beta family member 1)
- HSPH1 (heat shock protein family H (Hsp110) member 1)
- HTR5A (5-hydroxytryptamine receptor 5A)
- HYOU1 (hypoxia up-regulated 1)
- IGHM (immunoglobulin heavy constant mu)
- ITPK1 (inositol-tetrakisphosphate 1-kinase)
- LSM14A (LSM14A mRNA processing body assembly factor)
- MELK (maternal embryonic leucine zipper kinase)
- MMP1 (matrix metallopeptidase 1)
- PHGDH (phosphoglycerate dehydrogenase)
- POLR1HASP (POLR1H antisense, pseudogene)
- PRCP (prolylcarboxypeptidase)
- PTK2B (protein tyrosine kinase 2 beta)
- UTP14A (UTP14A small subunit processome component)
- ZNF586 (zinc finger protein 586)
- ZNF821 (zinc finger protein 821)
- ZNF839 (zinc finger protein 839)
- ZNF93 (zinc finger protein 93)
- ZNHIT1 (zinc finger HIT-type containing 1)
- ZNRF4 (zinc and ring finger 4)
- ZP2 (zona pellucida glycoprotein 2)
- ZPBP (zona pellucida binding protein)
- ZRSR2 (zinc finger CCCH-type, RNA binding motif and serine/arginine rich 2)

Down-regulated or lower (34):
ABCE1, ADCY9, AKR1C1, ANKRD12, AQP1, ATP6V1C1, CCDC33, CCDC40, CD81, CLN3, COCH, CUL9, CYLC1, DENR, DLC1, ECPAS, EP300, EPB41L3, HNRNPH2, HNRNPL, IL17RC, ING1, KCNA2, KIAA0319L, MCTP1,
NAV2, NPRL3, PLEKHH3, PRKCI, PTBP2, RLBP1, TLR5, TMCO1, XK
